Organism: Homo sapiens
Source: Harmonizome dataset CM4AI KOLF21J CRISPRi Gene Perturbation Atlas
Set type: gene perturbation
Association: gene-gene perturbation associations by differential expression of gene A following perturbation of gene B
Measurement: gene expression by RNA-seq

Increased expression (257):
SLC6A7, CES5A, KCNJ8, GFAP, MSC, MUSK, ASPG, GCKR, CA9, PTGER4, USP50, MGARP, NOD2, PKP1, SLC6A3, MS4A4E, SLC26A4, ENTHD1, HEATR9, CD19, IL22RA1, PDIA2, GLUD2, CELA3B, PCDHB6,
C9orf152, OR2AJ1, RNASE6, CD3E, NRGN, MAGEC3, ASCL5, GALNT5, VWC2L, ZNF648, GPRC5A, KCNK16, MMP12, RNF39, ASGR2, SLC28A3, KCNE2, PSCA, FABP12, F2, LRRIQ4, LRRC61, TAS2R19, CORO6, RASSF6,
MYO1A, PF4V1, PLEK, COXFA4L3, MYH2, RSPH4A, PROX2, TMEM40, PCP4L1, MAGIX, ARL14EPL, HNF1A, ZAR1L, PLEK2, PGA5, NECTIN4, TRARG1, CIMAP2, OR52P1, SMIM31, SERTM2, CPHXL, TEX46, GARIN6, CGB3,
SPACDR, CPLANE2, KASH5, SPAG4, PLD4, NXPE1, CCDC42, GGT6, ACTL10, ATP13A5, FPR1, PRB1, USH1G, SLC22A14, XPNPEP2, PDE6C, TSGA10IP, CHRD, SASH3, CNTFR, S100G, CDK5R2, RASAL3, C1QL3, APOBEC1,
MYH15, TLR4, OR2AT4, IL31RA, CSRP3, ARL13A, TEX12, LRCOL1, EGR2, LRRC46, TEKT1, CCL25, DNTT, MUC17, FSHR, PCDHGB2, GP1BB, FGB, IL9R, OR9Q1, DYTN, IL13RA2, STAB1, VSTM1, PTPN20,
MCCD1, RAD21L1, SLC11A1, CPSF4L, DGCR6, PRM1, SPO11, ADAM8, ADAM7, FAM177B, MAB21L3, CLRN1, MAB21L1, OR56A4, KCNA6, LCNL1, GABRR1, TRIM50, EFCAB9, THTPA, AQP8, NIPAL4, SLX1B, ANKRD2, CD8A,
ZBED6, FAIM2, CETP, LGALS14, GLT6D1, CFAP126, DMRTC1, GPR149, CIB4, C22orf31, SMPD3, TGM3, GBX2, KCNA5, HTR4, AGBL4, LRRC31, MST1, CD27, ACTR3C, KIF4B, TOPAZ1, HSPB2, CIDEA, ALLC,
PRSS38, CLEC9A, P2RX7, DNAJC22, TMIGD3, AMER2, AKR7A3, HSD11B1, HIGD2B, MC5R, DBX2, SLITRK1, TLR2, NGEF, RBM20, RACGAP1, AZIN2, TMEM126B, CLDN18, PDE3B, ZNF410, MEX3A, SERPINE1, SLC30A10, STAT4,
TARS3, ZNF212, VEZT, RNF208, LOXL1, NUFIP2, RPL7L1, RDX, SYPL1, PRDM14, SLC9D1, WWOX, BEST1, SIRT4, CCNL1, CCDC110, VAMP7, MCCC2, PLCB4, TBK1, ABHD17C, BAZ2A, ZNF134, ZFHX2, EFCAB8,
RPL31, ZNF684, LRRC41, ARHGEF15, PREP, ZUP1, ARHGAP40, ZNF578, HSD17B10, FAM186A, ZMAT2, ELMO2, CDCA2, PRKAB1, MYNN, SAP30BP, FKBP4, CYP1B1, SCN5A, DPYSL3, VPS35, RGMB, TLE1, PLEKHM1, ZFAND2A,
PYGO2, MYCBP, UBR7, NDC80, PLEKHM3, SUPT4H1, CCNT2

Decreased expression (110):
- ITGB1BP2 (integrin subunit beta 1 binding protein 2)
- FOXP3 (forkhead box P3)
- BIN2 (bridging integrator 2)
- ZFP57 (ZFP57 zinc finger protein)
- SNTN (sentan, cilia apical structure protein)
- ANKRD33 (ankyrin repeat domain 33)
- MAPK11 (mitogen-activated protein kinase 11)
- C1orf116 (chromosome 1 open reading frame 116)
- FAM167B (family with sequence similarity 167 member B)
- AKR1B15 (aldo-keto reductase family 1 member B15)
- FGF23 (fibroblast growth factor 23)
- TM6SF1 (transmembrane 6 superfamily member 1)
- GAB3 (GRB2 associated binding protein 3)
- PPP1R3D (protein phosphatase 1 regulatory subunit 3D)
- ADAM29 (ADAM metallopeptidase domain 29)
- CYP27B1 (cytochrome P450 family 27 subfamily B member 1)
- MPP4 (MAGUK p55 scaffold protein 4)
- UPP2 (uridine phosphorylase 2)
- MFAP4 (microfibril associated protein 4)
- FAM161B (FAM161 centrosomal protein B)
- TNFSF13 (TNF superfamily member 13)
- APLN (apelin)
- PNMA5 (PNMA family member 5)
- IL17C (interleukin 17C)
- NOXO1 (NADPH oxidase organizer 1)
- BMP7 (bone morphogenetic protein 7)
- PGM5 (phosphoglucomutase 5)
- SYPL2 (synaptophysin like 2)
- HDAC10 (histone deacetylase 10)
- RASD1 (ras related dexamethasone induced 1)
- TFF3 (trefoil factor 3)
- PANO1 (proapoptotic nucleolar protein 1)
- LDLRAD2 (low density lipoprotein receptor class A domain containing 2)
- H2AC21 (H2A clustered histone 21)
- SLC2A5 (solute carrier family 2 member 5)
- RHEX (regulator of hemoglobinization and erythroid cell expansion)
- PCDHAC1 (protocadherin alpha subfamily C, 1)
- CCDC170 (coiled-coil domain containing 170)
- LRRC26 (leucine rich repeat containing 26)
- SIDT1 (SID1 transmembrane family member 1)
- ANKFN1 (ankyrin repeat and fibronectin type III domain containing 1)
- TBXA2R (thromboxane A2 receptor)
- BTNL2 (butyrophilin like 2)
- INHA (inhibin subunit alpha)
- CCR9 (C-C motif chemokine receptor 9)
- TMOD1 (tropomodulin 1)
- CCDC175 (coiled-coil domain containing 175)
- ALOX12 (arachidonate 12-lipoxygenase, 12S type)
- RSPH14 (radial spoke head 14 homolog)
- NTNG2 (netrin G2)
- IFI35 (interferon induced protein 35)
- CRACDL (CRACD like)
- CDKL4 (cyclin dependent kinase like 4)
- NPIPB5 (nuclear pore complex interacting protein family member B5)
- SLC12A1 (solute carrier family 12 member 1)
- SRCIN1 (SRC kinase signaling inhibitor 1)
- CGREF1 (cell growth regulator with EF-hand domain 1)
- MKX (mohawk homeobox)
- ZNF528 (zinc finger protein 528)
- STARD7 (StAR related lipid transfer domain containing 7)
- PPP1R9B (protein phosphatase 1 regulatory subunit 9B)
- LMNB2 (lamin B2)
- DNAH5 (dynein axonemal heavy chain 5)
- SCUBE1 (signal peptide, CUB domain and EGF like domain containing 1)
- CGN (cingulin)
- PDE8B (phosphodiesterase 8B)
- ZNF200 (zinc finger protein 200)
- CHORDC1 (cysteine and histidine rich domain containing 1)
- TLE3 (TLE family member 3, transcriptional corepressor)
- ANKRA2 (ankyrin repeat family A member 2)
- RMND5B (required for meiotic nuclear division 5 homolog B)
- CAPN13 (calpain 13)
- SPRY2 (sprouty RTK signaling antagonist 2)
- CACNA1G (calcium voltage-gated channel subunit alpha1 G)
- SALL1 (spalt like transcription factor 1)
- LIG1 (DNA ligase 1)
- CHN2 (chimerin 2)
- CPNE5 (copine 5)
- NAT1 (N-acetyltransferase 1)
- HGF (hepatocyte growth factor)
- HSPB8 (heat shock protein family B (small) member 8)
- RHOV (ras homolog family member V)
- SCD5 (stearoyl-CoA desaturase 5)
- UBE2G1 (ubiquitin conjugating enzyme E2 G1)
- ATF3 (activating transcription factor 3)
- GRB14 (growth factor receptor bound protein 14)
- ATAD5 (ATPase family AAA domain containing 5)
- TRAPPC8 (trafficking protein particle complex subunit 8)
- HSP90AA1 (heat shock protein 90 alpha family class A member 1)
- SLC10A1 (solute carrier family 10 member 1)
- ANKRD18A (ankyrin repeat domain 18A)
- FABP5 (fatty acid binding protein 5)
- VSTM4 (V-set and transmembrane domain containing 4)
- OGFRL1 (opioid growth factor receptor like 1)
- HS3ST3A1 (heparan sulfate-glucosamine 3-sulfotransferase 3A1)
- ZNF768 (zinc finger protein 768)
- ZSCAN10 (zinc finger and SCAN domain containing 10)
- RNF121 (ring finger protein 121)
- LRRC1 (leucine rich repeat containing 1)
- CFAP70 (cilia and flagella associated protein 70)
- KCNS3 (potassium voltage-gated channel modifier subfamily S member 3)
- CPPED1 (calcineurin like phosphoesterase domain containing 1)
- CCDC192 (coiled-coil domain containing 192)
- ZNF655 (zinc finger protein 655)
- CXCL5 (C-X-C motif chemokine ligand 5)
- BCL3 (BCL3 transcription coactivator)
- KRABD2 (KRAB domain containing 2)
- RSU1 (Ras suppressor protein 1)
- ARHGAP29 (Rho GTPase activating protein 29)
- MED9 (mediator complex subunit 9)

Gene set: DBNDD2
dysbindin (dystrobrevin binding protein 1) domain containing 2.  (NCBI Entrez Gene Database, 55861)
